Gene list: RNF43
Organism: Homo sapiens
Source: Harmonizome dataset LINCS L1000 CMAP CRISPR Knockout Consensus Signatures
Set type: gene perturbation
Association: gene-gene associations by differential expression of gene A following perturbation of gene B
Measurement: gene expression by L1000 assay
ring finger protein 43. The protein encoded by this gene is a RING-type E3 ubiquitin ligase and is predicted to contain a transmembrane domain, a protease-associated domain, an ectodomain, and a cytoplasmic RING domain. This protein is thought to negatively regulate Wnt signaling, and expression of this gene results in an increase in ubiquitination of frizzled receptors, an alteration in their subcellular distribution, resulting in reduced surface levels of these receptors. Mutations in this gene have been reported in multiple tumor cells, including colorectal and endometrial cancers. Alternative splicing results in multiple transcript variants encoding different isoforms. [provided by RefSeq, Mar 2015] (NCBI Entrez Gene Database, 54894)
Link: https://ncbi.nlm.nih.gov/gene/54894

Increased expression (249):
AKR7A2, GLOD4, NVL, IPO13, DEGS1, NUPR1, TRIB2, CA12, TMEM158, CCL5, AKR7A3, VEGFA, ENO2, TIMM22, S100A9, SRGN, JCHAIN, VCAM1, PKM, COCH, P3H2, REG1A, KCNN2, KLK3, SLC3A1,
CXCL9, JAG1, SMG7, PFKM, MINK1, FXYD2, PLXNB2, RAPSN, ZNF580, LCN2, GALNT10, EMP3, PHLDA2, SLC6A8, PACSIN2, PRAME, GRWD1, NBL1, CDC42EP3, SLC4A2, FADS1, CHST2, ACP3, TPSAB1, NEO1,
P4HA1, MLPH, KLK2, AGRN, STAT1, PIK3CA, PIEZO1, DCT, RXRA, TSPAN4, FASN, SLC7A8, BCL2L1, NETO2, QSOX1, DHCR24, ABCC4, TM7SF2, PLAAT4, SSBP3, DPM3, PMM1, LTBP1, EREG, SMURF2,
BCAT2, COL6A3, SMYD3, OPN3, ALDH3A2, LGALS2, PLA1A, TTC38, SERPINB2, FBXO28, WT1, LONP1, CCL20, KIAA0930, G6PD, SFN, UBE2L6, CAPN1, EPS8, EPHB2, EIF2AK2, EML3, ITGA3, RNF40, MMP9,
MED15, CXCL11, FXYD3, CST6, SERPINE2, XCL1, TGFB1, SMS, MEIS2, IDH1, DYNLT1, APOBEC3G, DNMT3A, CNN3, NADK, PMEL, TTLL12, GLS, GJA1, SLC25A1, RNF19B, GTPBP1, NARF, BCHE, NPY,
GRB7, SREBF2, MIOS, DCXR, FAM193B, DPYD, CD38, S100A7, TOX3, DGS2, EPHX1, PKN1, NXN, PPDPF, CSTA, PYGB, ACTL6A, PXN, IL7R, MRM3, POLG2, CXCL13, NOTCH2, ANXA4, ZBTB18,
USP48, PPP3CB, DENND4B, MT1G, HPCAL1, AARS1, GABBR1, GDF15, COLEC12, PRKAR2B, CXCL10, SPON2, ADAM9, PDGFC, LTBP2, PNPLA6, FBLN1, ISG15, GALNT11, GTF3C1, ZMIZ2, DDAH1, ADARB1, HOXC10, SCO2,
ODC1, BTBD2, BASP1, EPHB6, UROD, HGS, MUC1, YARS1, NUDT11, ALDH1A3, HBZ, MS4A1, MAZ, TYK2, APBA2, PMP22, CHMP4A, RANGAP1, CPSF4, GBE1, GARS1, HDAC9, RSAD1, ISYNA1, GMPR,
REG1B, CABIN1, ACADVL, EXOSC4, IGFBP5, PLEKHB2, INTS1, PEX6, WDR13, ANAPC2, PRF1, PLCB3, NIBAN1, DEPP1, LSS, CTNND1, TGM2, NCDN, TLN1, RNF43, EFHD2, MMP11, PI3, PSMB9, CD46,
MAGEA3, NOC2L, DPP4, GALNT1, PSMD3, TMC5, AP2S1, YKT6, SLC25A17, S100A8, ALDH2, TNC, SLC35F2, XAF1, RGS20, ATXN10, FAM3C, POU2AF1, DGKZ, NDRG1, SH3BGRL, GADD45A, TMEM106B, DNAJA3

Decreased expression (250):
MAP7, PROM1, PUF60, GNAS, RGCC, HBB, FABP7, CA2, SCGB2A1, SCRG1, FABP4, PTK2, FBLN5, GPM6B, ATF3, ABLIM1, CLU, CRYAB, FGFR1, ACKR3, BHLHE41, CCN2, CPE, KLF6, TFAP2C,
SORL1, FAM107A, TSPAN13, ID4, ADGRG2, SPON1, FHL1, RAB11FIP1, FZD6, NRCAM, EGR2, CLIC5, GPC3, ANXA3, NEBL, EIF2S3, PLP1, UGT2B28, ITM2C, GAB2, HSPB8, DHRS2, ALDH1A1, MECOM, DLK1,
SLC26A2, BAALC, PEG3, LMCD1, AZIN1, SELENOP, CKS2, ACTB, MBD1, FCER1A, CH25H, TENT5A, EIF5, CFAP20, CYBA, TM9SF3, ANO1, PLLP, PABPC3, RGS5, RBMS1, REEP1, TPBG, CYB5R2, MATN2,
HEY1, PTPRN2, POLR2D, ATG3, TAF9B, S100P, CEACAM5, ANOS1, SLC2A10, KHDRBS3, SYNM, U2AF1, ESR1, PPARG, CADM1, SPINK1, AQP1, EIF5A, CD200, TRAM1, SRSF5, NLGN4X, SOX17, ASRGL1, PBX1,
MFAP5, TRPS1, MYO5C, TNNC1, PDZD2, PDE4B, HMGCS2, RET, F3, ADD3, GPR37, GSN, GMFG, KLF4, IL6ST, KRT23, HIGD1A, PRNP, CPVL, KLHL41, EPB41L3, SCAMP1, TCIM, LXN, EXOC5,
SPIN1, TMEM100, EDN3, BEX4, ESRP1, IGF1, COL14A1, KLF5, CHEK2, BCAS1, MAP1LC3B, INSR, WIPI1, HHEX, SLC7A6, CHMP1B, S100B, CDS1, FABP5, MCL1, TPRKB, ATP6V1G1, CD99, ELF1, GLUL,
PTBP3, PLA2G2A, OXTR, PPA1, GABRP, UCP2, CTTN, ADAM28, YIPF5, CARMIL1, ANXA1, NOLC1, TMEM47, ATP5MG, PADI2, ABCA8, FGF13, PPP2R2B, GRAMD2B, ITIH5, SEMA6A, NKX2-2, TPD52, LMO2, ACTA1,
NFIB, COL9A3, RAPGEF5, DMD, FCGBP, ASCL1, TXN, DCHS1, TMEM243, SLC25A3, ATP1A2, SPRR3, CCNG1, FKBP5, CBFB, PPIF, SOWAHC, MYBPC1, MRPL42, CALCRL, ITGA6, CLDN10, C1orf56, PCSK1, PELI1,
RCAN1, PLEKHB1, PMP2, CRK, ZNF706, HACD3, SDC2, PTPRZ1, GPRC5B, FGF9, PCYOX1, MRPS30, MTUS1, KLF10, PDZK1, SRPX2, NT5C2, TAC1, THBS4, KRCC1, ENY2, SH3BGR, PTGIS, ID1, GRIA2,
ABHD17B, MAPRE2, CASP2, ASAP1, NPTX2, CYC1, ME2, MAN1A1, NUDT21, CHMP2B, TRIM36, RNFT1, CXADR, ZNF165, CRIP1, BCAT1, RASA4, AK4, CCL14, SLPI, MEOX2, SLC17A5, TMEM70, NPIPB3, AZGP1
